Gene set: Thioguanine-12 mg/kg in Corn Oil-Rat-Liver-0.25d
Species: Rattus norvegicus
Database: Enrichr library DrugMatrix
Set type: genes differentially expressed in rat or human cells and tissues after a compound
Resource: https://ntp.niehs.nih.gov/drugmatrix/

Up-regulated or higher (296):
Abi1, Acadl, Acads, Adam10, Adh1c, Agt, Ahcy, Ak3, Akr1c14, Akr1d1, Amfr, Anapc2, Ap2b1, Apoa1, Apoe, Arg1, Arl1, Arrdc2, Asic3, Atad3a, Tat, Atp1b1, Atp5f1d, Atp5mc1, Atp5mc2,
Atp5mc3, Atp5mf, Atp5pb, Atp5po, Atp6v1h, B3gnt7, Banf1, Btf3, Bzw1, C17h6orf62-ps1, C1h11orf58, C1qbp, C9, C9h2orf69, Capn9, Cbs, Ccdc86, Ccng1, Cd302, Cdk11bl1, Cdkn1a, Cdo1, Cdv3l1, Ceacam9, Cebpa,
Cfap20, Cfi, Chchd3, Chrna1, Ciapin1, Cideb, Cldn3, Copa, Copb2, Cox5a, Creb1, Csad, Csde1, Cyp1a1, Cyp1a2, Cyp2c22, Cyp2e1, Dcxr, Degs1, Dhdds, Dmgdh, Uox, Dohh, Dstn, Ebp,
Eef1b2, Eif2s1, Eif2s2, Eif3g, Eif3h, Eif4a1, Eif4e2, Emc6, Enc1, Esd, Etf1, F5, Fah, Fam98a, Fh, Fkbp11, Fkbp5, Fmo3, Fmo5, Folr1, Ftcd, Fth1, Furin, Gabarap, Gar1,
Gc, Gdf15, Ghdc, Glul, Glyatl2, Gnpnat1, Gpat4, Gpha2, Gpr176, Hacl1, Herpud1, Hmgcr, Hnrnpf, Hp, Hpn, Hprt1, Hrg, Hsd17b10, Hsd17b12, Hspa13, Hspa5, Hspa8, Hspb3, Hspe1, Iars1,
Ibsp, Igfbp2, Igfbp3, Il6r, Il6st, Ipo7, Itih3, Itih4, Ivns1abp, Jagn1, Katnbl1, Kcna2, Klf15, Klf9, Lage3, Lcat, Leng9, LOC679725, Lrpprc, Lyve1, Manf, Mapk14, Marchf9, Mat1a, Mcee,
Mcrip2, Mfsd2a, Mgst1, Mrnip, Mrps31, Mrps5, Mst1, Mtarc1, Mtch2, Mtss1, Mtus1, Myo1b, Naxd, Naxe, Ndufa3, Ndufa5, Ndufb5, Ndufb7, Ndufs7, Ndufv2, Nedd4l, Nifk, Npm1, Npy1r, Nr0b2,
Nr1i2, Nradd, Nsa2, Nudt21, Nudt4, Nupr1, Odc1, Orm1, P4hb, Pah, Pck1, Pcsk6, Pdia4, Peli1, Perp, Pfdn2, Pfkfb1, Pgam1, Pgap6, Pkdcc, Plpbp, Pnpla2, Polg2, Pon1, Ppcs,
Ppif, Ppp1r3c, Ppp2ca, Prkar2a, Psma6, Psmd6, Psme4, Ptgis, Ptpn7, Pxmp4, Rab29, Rack1, Rai14, Rbm25l1, Rcl1, Rdh16, Reep6, Retreg1, RGD1561181, RGD1563521, Rnf139, Rpl10, Rpl10a, Rpl23, Rpl29,
Rpl32, Rps10, Rps11, Rps15, Rps19, Rps20, Rps3a, Rps6, Rpsa, Rrp7a, Rsl1d1, Sars1, Sdf2l1, Sdhb, Sds, Sec22b, Sephs2, Serp1, Serpina3m, Serpina3n, Serpini2, Shmt2, Slc25a20, Slc25a3, Slc25a33,
Slc27a2, Slc2a2, Slc37a4, Slc38a2, Slc49a4, Slc6a18, Slc7a12, Slurp1, Smim14, Snw1, Spon2, Srm, Srrm2, Stap2, Stard10, Sult1a1, Sult1b1, Sult2a1, Swi5, Tacr1, Tcp1, Tfrc, Tgoln2, Timm17a, Timm8a1,
Tln2, Tmed2, Tmem126a, Tmem38b, Tnfsf12, Trnt1, Tsku, Ube2b, Ube2g2, Ubqln1, Ubr7, Uqcrh, Uso1, Usp2, Vamp4, Vps33b, Vps51, Wdr12, Wdr83os, Zfp189, Zfp354a

Down-regulated or lower (304):
Pc, Ephx1, Kmt2b, Hadhb, Gstm1, Gsta3, Slc25a30, Abcc6, Mif, Crym, Psma4, Mgmt, Tmem256, Arhgef19, Id3, Smad5, Mpc1, Cyb5a, Stmn1, Ei24, Gclm, Rnf19a, Dab2ip, Sod1, Atp5f1c, RGD1564906,
Cyp51, Arap1, Pmvk, Fdft1, Stmp1, Cpb2, Otc, Lipc, Plekhb1, Gcgr, Pyroxd2, Mbl1, St3gal6, Dhrs1, Mmp2, Hmga2, RGD1565157, Aldh3a2, Dpp4, Oaf, Decr1, G0s2, Cxxc5, Nme3, Grhpr,
Ctsf, Ctdsp1, Nsdhl, Prph, Cd74, Nrep, Slc22a1, Fads1, Isca2, Ankrd46, Znrf1, Ube2l6, Cyp2c6, Hnrnpk, Cxcl12, Tbca, Hhex, Msrb1, Fasn, Id2, Ugdh, Vegfa, Psme1, Nfe2l2, Retsat,
Clta, Sigmar1, Ephx2, Upb1, Bsg, Psme2, Pts, F10, Clu, Gjb1, Serpina3c, Kynu, Prkd3, Srd5a1, Fcgrt, Prdx1, Depp1, Anp32a, Sc5d, Dlc1, Kat2b, Xylb, Tmem176a, Acadvl, Tspan12,
Maob, Masp2, Ppp4r3a, Cd14, CES5, Enpep, C5h1orf210, Cavin3, C1qa, Tubb4b, Enpp3, Baat, Rdh7, Icam1, Acadm, Cpq, Anpep, Cmbl, Hsd17b2, Slc19a2, Gckr, Ccl6, Shfl, Smpdl3a, Bckdhb,
Popdc2, Pabir1, Mal2, Ubl3, Tmem135, Cyp3a18, Cops9, Pnrc1, Sult1e1, Septin9, Sccpdh, Mrpl16, Map2k5, Clpx, Slc16a1, Calm2, Aldh6a1, Ldhal1, Yipf1, Fads2, Pemt, C4bpb, Ddc, Chmp5, Stbd1,
Acox2, Apoa2, Fgb, Abhd2, Dnase1l3, Fabp1, Wfdc2, Nipsnap3a, Tst, Carhsp1, Sub1, Pklr, Azgp1, Hadh, Gk, Timm13, Acly, Rnls, Cox7b, Cyp2c11, Pecr, Cyp3a23-3a1, Hao2, Cyp2a2, Aox1,
Ppdpf, LOC120101643, Sparc, Pigr, Haao, Adora3, Gamt, Osgin1, Ninj1, Rab38, LOC100910973, Akr7a3, Fbxo9, Tmem150a, Abcb11, Avpr1a, Gchfr, Stac3, Htra1, Insig2, G6pc1, Rbp1, Sod2, Vtn, Churc1,
Sert1, Man1a1, Rnase4, Rbis, Ca3, Smpd1, Gsta2, H1f0, Slco2b1, Asgr2, Apcs, Kmo, Tyrobp, Stt3b, Slc22a7, Nr1h4, Comt, Plg, Inhbe, Pxmp2, Helz2, Acss2, Cnn3, Rarres2, Rmnd5a,
Gbe1, Scp2, Mgat3, Serpina10, Atp5f1a, Spp2, Acat1, Nlrp6, Lrp1, Mobp, Crot, Nqo1, Dram2, Nt5e, Tagln2, Slc39a8, UGT1A6, Ugp2, Tgm2, Nr1h3, Cdh1, Rps8, Fgfr2, Sdf4, C13h1orf115,
Kank1, Mrpl28, Tsc22d1, Rxrg, Aadac, C1qb, Zfp36l1, Smap2, SULT1C1, Atp6ap2, Cth, Marchf6, Ldha, Fcna, Amacr, Anapc11, Txnip, Adi1, Gck, Selenop, Diaph1, Rnf128, Khk, C2, Pgrmc2,
Asgr1, Alad, Nlgn2, Slc22a18, Dhrs3, Eif5, Fabp7, Rida, Ankrd13c, Ugt2b15, Tmem205, Gstt3, Bkgd, Ehhadh, Slc10a1, Cela1, Bri3, Acaa2, Hnrnpm, Txn1, RT1-Da, HSD3B, Adipor2, Pdia5, Msmo1,
Echdc2, Mgat4b, Cyp7a1
